Perturbed factor: ZNF598 (DataSet_03_299)
Species: Homo sapiens
Database: KnockTF
Method: differential expression after knockdown or knockout of a transcription factor or cofactor; direction is not given

Most changed genes, in the source's order (500):
AKR1C3, GJA1, ASZ1, CSTA, AKR1C2, HNMT, TMEM47, BEND7, DIO2, NCCRP1, CBR3, ARHGDIB, BTBD8, CCL20, SESTD1, LTBP1, FSTL1, TRIML2, MAF, DPH3, GPR174, MAPK7, BMP2, TAAR5, GALM,
PSG5, ZNF598, KLHL4, ARHGAP29, SAA2, CPE, CC2D2B, DAGLA, MAFB, CD163L1, IFI44L, ZNF215, PRODH, ANKRD30B, EPHB2, CCDC83, ACTG2, GDF15, SAA1, EXTL1, SH3GL2, S100A4, C10orf62, CHN1, PDE3B,
BMP5, CLEC16A, FABP6, MMP14, TUSC3, ENPEP, RFX8, DNAJC6, IFNA1, SH3BGRL, SPATA16, DCLK1, LINC02913, P2RX1, HTR1F, CACNA1E, RASGRP3, ADAM2, KANK4, IFNB1, ZNF423, ZNF609, HNF4G, SLC35F3, KANK1,
LMOD2, MAGEA9B, DLX2, FETUB, SKOR1, TCHHL1, KDM5B, SRGN, AMMECR1, GALNTL6, GPC6, AKR1B10, FAM110C, MORN5, ECM1, SPOCK1, ITIH3, TF, PLCD1, CPN1, CCL24, ARHGDIG, TAPBPL, CNR1, ALDH1A2,
LRRTM2, EIF4A2, FZD10, GABRB1, RRAD, KLHL3, IFI44, CRCT1, SCN8A, SLCO1B3, ANXA10, AHNAK2, ZNF543, GAL3ST1, ESRP2, DKK2, MMP8, FGFR3, TFF1, SRL, GARIN5B, PFN2, POU6F2, AGA, BDKRB2,
FAM153A, LIF, FLT1, PELI2, BIRC3, TKTL1, SLC2A3, FGF21, LGI1, P2RX6, OTUD7A, CA14, DPYD, TMEM87A, SYNC, ZNF22, ADAM18, COL5A1, ZNF880, RPS6KA6, BEND6, LRRC19, TAS2R19, CIMIP2C, OR4C11,
ESR2, TESC, CRISPLD2, SLC25A22, NAT1, CANT1, ACSL1, GP2, AIG1, ACOT11, AP4S1, TCN1, MALL, MAGIX, FBLN7, CADPS, GLIPR1L1, SEMA3C, DYNC1I1, VIT, SUFU, SIPA1L2, OR13G1, PCDHGC3, CCND2,
CCDC13, PLAG1, KLHL15, CLCA1, GABRE, STON2, TREX1, KRTAP27-1, C1QTNF3, TCF23, KCNK10, PCDH7, SERPINA6, OSBPL10, GLS, MFAP3L, UGT2B10, RET, KCNK15, DPP4, RYR3, MCC, LEP, TNNT1, ZNF292,
MUC13, RBMS3, DHRS3, RERGL, DLGAP2, SLC26A1, KRABD5, KTN1, HHLA2, TRPC6, SCG5, SFXN5, ARHGAP23, SGCZ, C3orf62, MESP1, RAB9B, AMPH, TPRG1, FBXO47, ATL1, TSPAN10, FGFBP1, ACP5, TLL1,
NPNT, LTB, PLEKHA5, AHR, PSG8, TEX13B, CYP4Z1, CHRM1, FEZ2, ZNF865, SMG1, POU2AF1, HCN4, PKD1L1-AS1, LAMA1, DSEL, SH2D3C, TGFB3, KCNJ5-AS1, FRG2C, SH3KBP1, NLGN3, CHRM3, RFX6, TMC5,
CPVL, OR56A4, OR7E24, UPK2, PMFBP1, CORO2B, C19orf47, ANG, TEX19, OR2A2, OR10W1, ANKRD34C, PLA2G4A, STX2, STXBP6, FHDC1, FUT6, SPMIP4, XCL1, MTUS1, TNFRSF21, NR4A2, OR10AG1, MAP3K1, TMEM74,
IL1B, C10orf120, ARGFX, UNC5B, HSPA2, TTLL7, SYT17, EIF5A2, PRSS2, ATP12A, OGT, DLL3, S100P, DOK6, CDKL2, ZBTB11, RNF39, GAD1, GNG7, C12orf57, CAV1, EPAS1, TGFA, ACAP1, LRRC27,
PRDM13, OR4K2, OTUD1, GPR83, LY6G6F, RNF150, ZSCAN30, FILIP1L, DLG5, SLC22A4, PHYHD1, UCHL5, HCFC2, ZNF250, SNAI2, BCAS4, KCNK13, MCCD1, TNFSF12, CHRM4, TAAR1, GALNT7, ANLN, ARPP21, IL6,
CYP2R1, ADAMTS1, ZNF19, CLIP4, GFOD2, CD33, TRIM29, SSBP2, KRT2, OR2T10, USP35, CCDC146, GYS2, FOXN2, OLR1, SPMIP5, SIRT1, COQ6, ABCA10, FTCD, HTR2A, ADH7, PIK3R1, SYNGR3, SPAG17,
KDM5D, LRIT1, ZNF217, TBC1D3, TRIM69, SLC16A6, TCP11L2, TYW2, JAKMIP2, CIT, ACTR10, AP2M1, LIPC, NAPSB, SLC38A8, RAP1GAP2, HKDC1, TRIM59, DUSP16, IL6ST, CXCR5, MARK1, WNT3A, CLEC1A, GRIP2,
STAB1, VASH1, SNX10, SHROOM4, RRM2B, SH2D5, RAB3IL1, CHAC1, SUSD1, IRX4, NKX6-2, ARL5C, C1orf53, RNF103, H2BC14, GUCY2GP, LRIG3, PHRF1, MEF2C, TNFRSF8, ATP8A2, KITLG, OR2L13, ABCF3, PCDHGA11,
RIT1, H2BC9, ZAR1L, XKR8, GPRC5A, GPR19, PIK3CA, PTGS2, ZNF606, LDAF1, TPBG, TSHZ2, CD99L2, MYB, B4GALT4, JAZF1, IFT46, SP140, BTBD7, OR6W1P, FRY, MSGN1, FGB, RHBDL2, IL18,
AOX1, MIA2, EEF1A2, ISCA2, LRP1B, ZDHHC20, ZNF396, KRTAP4-11, ISX, CDS1, ZNF253, PLD6, ZMYND10, HMX3, TIPE3, ZG16B, CCDC154, SLITRK2, H4C8, SIGIRR, ANTXRL, PIK3C2B, PCDHGC4, TMPRSS11F, GBP1,
SLC12A8, DCAF5, DAAM1, PHF21B, GNA15, PRKY, HOMER1, ASB12, MCTP2, CCDC24, ABCC10, CYP26B1, GBP7, CITED1, MAGEA9, GNPTAB, OR1S2, OR5AN1, DAB2, NR2C2, ATOH8, ATP13A3, RCAN2, TAGLN3, IL9,
DUSP1, RWDD4, CDR2, CDRT15P3, PROZ, OR8U1, PODXL, IRX3, ANK2, HEATR3, ST6GAL2, CACHD1, ADCK1, MBNL1, MIF4GD, NOS2, DLC1, EBF1, BSN, SULT2B1, KIF24, IFI16, OR2B3, CAMK2D, EYA3
